Organism: Homo sapiens
Source: Harmonizome dataset LINCS L1000 CMAP Signatures of Differentially Expressed Genes for Small Molecules
Set type: small molecule perturbation
Association: gene-small molecule associations by differential expression of gene following small molecule perturbation
Measurement: gene expression by L1000 assay

Increased expression (61):
1060P11.3, AKR1C1, AKR1C2, ATF3, BAG3, BTG1, BTG3, CCL20, CD55, CDKN1A, CSNK1E, CSRP1, CTSB, CXCL2, CXCL3, CXCL5, CXCL8, DDIT3, DDIT4, DNAJB1, DST, EMP1, GCLM, HMOX1, HSPA1A,
HSPA6, IER5, IL6, INSIG1, JUN, JUNB, JUND, KCNK1, KLF4, LTF, MAFB, ME1, MME, MT1M, NEAT1, NQO2, NR4A2, NTRK2, PMAIP1, PPP1R15A, PTGS2, RELB, RGCC, RPS4Y1, RRAD,
S100A8, SFN, SLC7A11, SOD2, SQSTM1, TGFBI, TNFAIP3, TRIM2, UGDH, WIF1, ZC3H12A

Decreased expression (27):
- ARHGAP29 (Rho GTPase activating protein 29)
- ARHGDIB (Rho GDP dissociation inhibitor beta)
- AURKA (aurora kinase A)
- BUB1 (BUB1 mitotic checkpoint serine/threonine kinase)
- CCNA2 (cyclin A2)
- CDC42EP3 (CDC42 effector protein 3)
- CENPA (centromere protein A)
- CILP (cartilage intermediate layer protein)
- CTSH (cathepsin H)
- FNBP1 (formin binding protein 1)
- KIF20A (kinesin family member 20A)
- LGALS1 (galectin 1)
- NRIP1 (nuclear receptor interacting protein 1)
- PBX3 (PBX homeobox 3)
- PEG10 (paternally expressed 10)
- PLK1 (polo like kinase 1)
- PRKAR2B (protein kinase cAMP-dependent type II regulatory subunit beta)
- PSRC1 (proline and serine rich coiled-coil 1)
- PTGIS (prostaglandin I2 synthase)
- SLC25A13 (solute carrier family 25 member 13)
- SMC4 (structural maintenance of chromosomes 4)
- TARP (TCR gamma alternate reading frame protein)
- TCTA (T cell leukemia translocation altered)
- TGM2 (transglutaminase 2)
- TM4SF1 (transmembrane 4 L six family member 1)
- TOP2A (DNA topoisomerase II alpha)
- USP22 (ubiquitin specific peptidase 22)

Gene list: BRD-A18411371_2-[(chloroacetyl)(3-chlorophenyl)amino]-N-cyclohexyl-2-(4-methoxyphenyl)acetamide_PC3_6.0_h_10.0_um
